# SATB2

Organism: Homo sapiens
Source: CM4AI KOLF21J CRISPRi Gene Perturbation Atlas, Harmonizome

Up-regulated genes (216):
ABHD1, ACSM5, ACTG1, ACVRL1, ANGPTL4, AOC3, AP1S3, APPL2, AREG, ARMCX5-GPRASP2, ASIC4, ATP5MGL, BAHCC1, BHLHA9, BRK1, BRMS1, C1QL2, C3orf22, C4B, C8A, C8orf74, CABYR, CCDC110, CCDC83, CCR6,
CD1D, CDHR4, CELF6, CFAP52, CLEC6A, CLIP4, CLTA, CNTD1, COMT, CPHXL, CRB3, CTXN2, CXorf58, CYP3A4, CYSLTR1, DDA1, DIO1, DLL1, DYDC1, ECM1, EIF4G1, ENKUR, EPHB3, EPOP, EXOC1L,
FAM180B, FAM90A1, FUS, FYB2, GAD2, GBP3, GDF9, GET4, GJA4, GNAT3, GOLGA8M, GPC6, GPHA2, GPR62, GRIA2, GRIN3B, GSC, GSTT2, H4C1, HES4, HLX, HRH1, HTR4, HTRA4, IQCJ,
ITGA8, ITK, IZUMO3, KDM6B, KIF21B, KLHL28, KLHL32, KLK15, KLRF1, KRT23, LAMB3, LCN12, LCP2, LPAR4, LRRC24, LRRC31, LRRC38, LRRC8E, LY6K, LY6L, MAEA, MAGEC3, MAGIX, MGAT4D, MIB2,
MORN5, MROH5, MYADML2, MYPN, NANOS3, NDUFAF4, NDUFS6, NEURL3, NEUROD2, NHERF2, NHLRC4, NLRP1, NOTCH2, NR2C2AP, NR4A3, NRAP, NRGN, NSD3, NTSR1, NUTM2B, OCM2, OLIG1, OLIG3, OOSP3, OR56A1,
OR5V1, OSR2, PAX3, PAX7, PCDH12, PCDH8, PCDHGB5, PCDHGC4, PDP2, PFN4, PHGR1, PLA2G2A, PLA2G4D, PLAAT2, POTEF, PPEF2, PPP1R27, PPP2R5C, PRKCE, PROZ, PRRX1, PTER, PTGER4, PWWP3A, R3HDML,
RACGAP1, RAG1, RBP4, RELL2, RIIAD1, RIPK4, RND2, RNF112, RNF17, ROM1, RPS11, S100A2, SATB1, SCGB3A1, SERPINC1, SIX1, SLC34A3, SLC45A4, SLC6A12, SLC7A5, SLX1B, SMCO3, SOX18, SOX30, SPACA5,
SPAM1, SPATS1, SPRR2F, SRSF10, SSBP2, SSTR5, ST18, STAP1, SUMF2, SUN3, TAFA3, TAPBPL, TBC1D16, TBX20, TCEA2, TEKT1, TESMIN, TEX29, TGM3, TMEFF2, TMEM121, TMEM132E, TMEM176B, TMEM215, TMEM86A,
TMIE, TMPRSS3, TNFSF8, TTC36, TTC4, TUBB8, TUBE1, UCN, UMOD, VPS37B, VXN, ZCCHC9, ZIC5, ZMYND15, ZNF23, ZNF625
